# CPC015 MCF7 6H-quetiapine-10.0

Organism: Homo sapiens
Source: Enrichr library LINCS L1000 Chem Pert
Set type: genes differentially expressed after treatment with a drug or compound
Resource: https://clue.io/

Up-regulated or higher (7):
CCND2, SPATA6, ZXDB, DTL, TAPBPL, CTSL, C5

Down-regulated or lower (8):
CD47, RRP1B, SMAD3, PRKG1, CAV1, GOLGB1, CHD7, AKR1C1
